Organism: Homo sapiens
Source: Harmonizome dataset LINCS L1000 CMAP Signatures of Differentially Expressed Genes for Small Molecules
Set type: small molecule perturbation
Association: gene-small molecule associations by differential expression of gene following small molecule perturbation
Measurement: gene expression by L1000 assay

Increased expression (9):
- RPS4Y1 (ribosomal protein S4 Y-linked 1)
- LTBP1 (latent transforming growth factor beta binding protein 1)
- LITAF (lipopolysaccharide induced TNF factor)
- HPGD (15-hydroxyprostaglandin dehydrogenase)
- AKR1C1 (aldo-keto reductase family 1 member C1)
- HAL (histidine ammonia-lyase)
- CXCR4 (C-X-C motif chemokine receptor 4)
- AKR1C2 (aldo-keto reductase family 1 member C2)
- SELENOP (selenoprotein P)

Decreased expression (38):
- 1060P11.3
- ADAMTS1 (ADAM metallopeptidase with thrombospondin type 1 motif 1)
- APOD (apolipoprotein D)
- CALD1 (caldesmon 1)
- CASP10 (caspase 10)
- CHGB (chromogranin B)
- DUSP10 (dual specificity phosphatase 10)
- EFEMP1 (EGF-like fibulin extracellular matrix protein 1)
- EGR1 (early growth response 1)
- FGFR2 (fibroblast growth factor receptor 2)
- FOSL1 (FOS like 1, AP-1 transcription factor subunit)
- GAGE3
- GATA3 (GATA binding protein 3)
- GNAQ (G protein subunit alpha q)
- GRIA2 (glutamate ionotropic receptor AMPA type subunit 2)
- HBEGF (heparin binding EGF like growth factor)
- HOXA10 (homeobox A10)
- IER3 (immediate early response 3)
- IGL (immunoglobulin lambda locus)
- ITGA6 (integrin subunit alpha 6)
- MAFF (MAF bZIP transcription factor F)
- MEF2C (myocyte enhancer factor 2C)
- MT1E (metallothionein 1E)
- MT1HL1 (metallothionein 1H like 1)
- MT1X (metallothionein 1X)
- MT2A (metallothionein 2A)
- MX1 (MX dynamin like GTPase 1)
- NCAM1 (neural cell adhesion molecule 1)
- NEFL (neurofilament light chain)
- NT5E (5'-nucleotidase ecto)
- NTRK2 (neurotrophic receptor tyrosine kinase 2)
- OLFM4 (olfactomedin 4)
- PDLIM5 (PDZ and LIM domain 5)
- PROM1 (prominin 1)
- RHOB (ras homolog family member B)
- SNAP25 (synaptosome associated protein 25)
- SOX9 (SRY-box transcription factor 9)
- TACSTD2 (tumor associated calcium signal transducer 2)

Gene set: BRD-K64052750_gefitinib_BT20_3_h_3.33_um
